Gene list: FNBP1L
Species: Homo sapiens
Database: Harmonizome dataset LINCS L1000 CMAP CRISPR Knockout Consensus Signatures
Description: formin binding protein 1-like. The protein encoded by this gene binds to both CDC42 and N-WASP. This protein promotes CDC42-induced actin polymerization by activating the N-WASP-WIP complex and, therefore, is involved in a pathway that links cell surface signals to the actin cytoskeleton. Alternative splicing results in multiple transcript variants encoding different isoforms. [provided by RefSeq, Jul 2008] (NCBI Entrez Gene Database, 54874)
Link: https://ncbi.nlm.nih.gov/gene/54874
Set type: gene perturbation
Association: gene-gene associations by differential expression of gene A following perturbation of gene B
Measurement: gene expression by L1000 assay

Increased expression (250):
RPS4Y1, PCNA, DERA, MSMB, PUF60, CEACAM5, AOC1, MNAT1, MT1X, ELF3, HSPA1A, EFNA1, DLK1, CEACAM1, SCNN1A, TSPAN8, E2F2, PRUNE2, OLFM4, KLK11, SKIC8, MGLL, MT1G, PHLDA1, CDH1,
TCIM, TCN1, ZNF185, PLCB4, HEY1, ID3, INHBA, MSLN, OXA1L, EEF1D, AKR1C2, TSPAN1, ACTG2, FERMT1, LTF, MT1H, MT1HL1, WASHC4, PCOLCE2, AK1, SIX1, IFRD2, GLUL, KLF5, EIF4A3,
CD9, S100P, TMEM176A, DNAJB6, ECM1, GMDS, SLC12A2, IKBKE, VIM, TESC, MUC5B, LGALS4, MAP4K4, CREB3L1, CA12, ACAA2, CEACAM7, ROBO1, BAG3, GPI, BAMBI, SUPV3L1, SLC22A4, SSR4, RGCC,
ZMYM2, CCN2, CYP1A1, MUC2, GNAS, EIF3F, EIF1AY, AGTR1, MT1F, IGFBP2, NSDHL, SPARC, SORBS1, INAVA, IGLL1, ACTA2, KDM5D, C1S, COCH, MAB21L2, ASCL1, TNFSF10, TFF3, MME, WIPI1,
MT1E, EPHB2, TPPP3, NEBL, TNNT1, UTP14A, JUP, IER3, SERPINB1, CXCL1, PITX1, PPP1R15A, RUVBL2, CLDN10, SPOCK2, HSD11B2, PTPRN2, FZD10, AHNAK2, GPX2, S100A11, BOP1, CDS2, U2AF1, AKR1C1,
TMEM230, ALDH3A1, TM4SF1, IVNS1ABP, BPGM, COPS7A, PDE3B, SNRPB, TRIM29, PLCB1, KRT18, MUC4, TACC2, MALL, SNCA, PERP, FOLR1, RHOBTB1, MMP12, WFDC1, SST, TFF1, GPX1, LCN2, SLC44A4,
OVOL2, ALDH1A1, PRMT1, IFITM1, TAPBPL, CNTN1, COL2A1, BZW1, PELI2, PSCA, TALDO1, MUC16, MVP, FN1, SCRIB, CRISP3, SH3BP4, GALNT14, PCK1, PHB2, COX7A1, LGR5, RARRES1, SIRT3, EPCAM,
DKK3, ESRP1, PSMB7, ASRGL1, TP53I3, PTGER2, TMEM176B, POLR2I, KLF6, EDN1, EPB41L3, DACH1, CALB1, HNRNPM, A2M, LGALS3BP, MXRA7, RANBP1, VWF, LGALS3, RGS10, RHCG, FXYD3, CD81, NOP56,
TRH, MCAM, PSMD9, PFKFB3, PLEKHA5, PODXL, AUTS2, RBM3, DES, CFB, NBL1, FKBP10, MKNK2, HSPB1, TUBB3, CDK2AP1, TRIM28, MYB, MT2A, CAPG, CDH17, MLF1, CYTL1, SPRR3, OTULINL,
GPRC5A, CNN1, PIGR, KLK12, SNAP25, DNAJC7, TSPAN12, CANT1, VIL1, KLK6, GNPTAB, TSPO, CRYAB, F3, BBOX1, RET, UGP2, GSTP1, COG7, KRT5, COPE, NOX1, CYC1, FABP5, CHD7

Decreased expression (250):
XIC, HPGD, F13A1, NUSAP1, DNAJA3, DAPK1, IL13RA2, GOLGA8A, DHRS2, GBP1, SELENOP, ENC1, MTA1, S100A8, SCGB2A2, TMEM45A, NOTCH2NLA, IFI44, ALCAM, BEX1, RDX, LAMP3, RNASE1, IFI44L, PEG3,
MAFB, NRN1, BST2, ISG15, IFI6, IRS1, WT1, ANXA10, CPVL, TSPYL5, NDFIP1, TWIST1, REEP1, GOLM1, CCNB1, CLEC2B, AP1S2, HSD17B2, PTS, IFT25, COL11A1, AKAP7, AIM2, SLC25A24, NELL2,
MYBL1, CHI3L1, MX2, CLGN, HLA-DOB, APLP2, XAF1, TMSB15A, SLC39A14, MX1, EMP3, GLIPR1, VEGFA, MSANTD2, EVI2A, IFIT1, AHR, CX3CR1, SLC38A1, BMI1, CSAD, LRP8, GLDC, OSMR, HHEX,
FZD6, TDO2, PTGS2, ARHGEF3, PIK3R1, TXNDC9, HOXC6, CCL8, TBC1D9, MEF2C, ENO2, FAM30A, FLRT3, NOTCH2, COL4A5, PLXNC1, KMO, HERC5, SLC1A3, TMED5, LMO3, SUB1, NRGN, USP48, LY96,
GUCY1A1, HOMER1, TSPAN13, NELL1, ZBTB38, CEBPB, LAPTM4B, CLC, CDKN3, SC5D, ISCA1, IGFBP4, S100A9, CD40, ITGA4, DPYD, APMAP, TSEN2, FGL2, PHACTR2, SH3BGRL, PLSCR4, CADM1, ANXA4, F2R,
PTGER3, FAM3C, ZNF512B, TPD52, HNMT, ZSCAN31, CADPS2, BEX3, IGF1, GLS, FCGR2B, CAV1, SLC25A14, MMP2, PCCB, NGLY1, YTHDF1, MFHAS1, EGR2, GATA6, SHROOM2, MSL1, STAU1, C1orf115, CDC7,
RSAD2, PRKAR2B, ALDH3A2, NBPF10, SAMHD1, KRT10, IQGAP2, WWC3, TFAP2C, CD1E, FGFR1, CHI3L2, PDP1, MOCOS, HMGCS1, ECHDC2, LONP2, SLC1A1, MARCHF1, BBX, LAMP5, CEP15, PANK3, MTMR9, STC2,
TNS3, GOLPH3L, SEMA3C, PIGK, PHF1, SFRP4, CYB5A, PFKP, UBR2, ITPR1, ESR1, CCL19, MS4A1, ZFPM2, NPY1R, ELP1, MELK, USP33, DMTF1, LYZ, RNASE2, SCGB1D2, DIO1, MPHOSPH6, CTSK,
E2F3, ZWINT, RNPS1, WASF1, MAN1A2, FUBP1, FADS1, GBP2, EEF1A2, CLIC2, P2RY14, IFIH1, SLC75A1, ITGB2, PPBP, ADGRL3, MEA1, ACSL4, ENPP1, HOPX, ARHGEF12, TMEM106B, EGR3, P4HTM, LGALS2,
TNFAIP8, AGRN, TIMM9, GUSBP3, ST6GALNAC5, EPS15, FAM111A, ANXA1, PLEK, IRF8, MOCS2, LUC7L3, MTCL1, IGFBP1, RRM2, USP32P2, GATM, OXCT1, PTER, LORICRIN, CAMKK2, CNTNAP2, LPCAT1, PLOD2, MAN2A1
